Organism: Homo sapiens
Source: Enrichr library RNAseq Automatic GEO Signatures Human
Set type: genes differentially expressed between conditions of a GEO RNA-seq study

Up-regulated or higher (250):
AC006445.6, AC009413.2, AC016712.2, AC017079.3, AC068137.13, AC073109.2, AC079305.5, AC092569.2, AC099535.4, AC104076.2, AC104651.2, AC108039.1, AC113404.1, AC114755.4, ACTBL2, ACTBP11, ACTG1P21, ACTR3P3, ADGRF4, AF131215.1, AGR2, ANP32BP1, ANP32BP3, AP1M2, ARHGEF16,
ASS1P6, ATP5F1BP1, ATP5MC2P1, ATP5PBP7, B3GNT3, BRINP3, BTF3P7, BTF3P9, C19orf33, C1orf116, CAP1P2, CBLC, CEACAM5, CFL1P4, CLIC1P1, CNN2P10, COX5BP1, COX6CP10, CTB-85P21.1, CTC-398G3.2, CTC-512J14.7, CTD-2061E19.1, DCBLD2, DNAH2, DSC2,
EEF1A1P10, EEF1A1P12, EEF1A1P15, EEF1A1P17, EEF1A1P24, EEF1A1P27, EEF1A1P29, EEF1B2P2, EIF4A1P6, ERBB3, EREG, ESRP2, FGFBP1, FHIP1A, FTH1P2, FTH1P5, GAPDHP29, GAPDHP44, GAPDHP63, GAPDHP65, GNAI2P1, GPR39, GPR87, GPRIN2, GREB1L,
GRHL2, HES2, HINT1P2, HNRNPA1P43, HNRNPH1P3, HS6ST2, HSP90B2P, HSPA8P14, IFNE, IFNWP19, IL17RE, IL36RN, IQANK1, ITGB6, KB-1205A7.1, KLK6, KLK8, KRT19, KRT80, KRT8P4, LGMNP1, LIPH, LY6D, MAL2, MBOAT2,
MISP, MLPH, MROH6, MRPL2P1, MSNP1, MTND5P10, MYL6P2, NACA4P, NDUFB9P2, NEBL, NMNAT2, NPM1P43, NPM1P8, NUCLEOLINP2, PDIA3P1, PFN1P10, PFN1P11, PGAM1P2, PHLDA2, PKMP1, PKMP2, PLEK2, PLXNB3, POTEKP, PPIAP22,
PPP2R3A, PRKAR1AP1, PROM2, PRR13P4, PRSS22, PRSS8, PTMAP2, RAB17, RAB27B, RHBDF1P1, RHOD, RIPK4, RP1-146I3.1, RP1-182O16.1, RP11-109P14.8, RP11-113I24.1, RP11-147K6.2, RP11-166J22.1, RP11-204K16.1, RP11-214N15.5, RP11-215P8.1, RP11-229A12.2, RP11-28P17.3, RP11-296A18.5, RP11-305L7.5,
RP11-307I14.2, RP11-313E4.1, RP11-329A14.2, RP11-334L9.1, RP11-343B5.1, RP11-347C18.1, RP11-369G6.2, RP11-388B24.4, RP11-389O22.4, RP11-39C10.1, RP11-416L21.2, RP11-451J24.1, RP11-481K9.4, RP11-538P18.1, RP11-543B16.2, RP11-543E8.2, RP11-545J16.1, RP11-567G24.1, RP11-613H2.2, RP11-615I2.3, RP11-672L10.5, RP11-759L5.2, RP11-77P16.1, RP11-7D5.2, RP11-804H8.5,
RP11-829H16.2, RP11-92C4.4, RP3-406A7.1, RP3-406A7.3, RP3-486I3.4, RP3-507I15.1, RP4-570O12.2, RP4-580O19.2, RP4-803A2.1, RP5-837J1.1, RP6-218J18.2, RP6-29D12.3, RPL10L, RPL10P1, RPL17P20, RPL17P51, RPL18P13, RPL19P14, RPL29P24, RPL30P14, RPL34P33, RPL36AP6, RPL4P3, RPL4P4, RPL5P29,
RPL7AP38, RPL7P11, RPL7P5, RPLP1P11, RPS15AP25, RPS15AP9, RPS16P9, RPS17P2, RPS19P1, RPS23P7, RPS3AP22, RPS4XP10, RPS4XP17, RPS4XP21, RPS4XP6, RPS7P6, RPS8P3, RPSAP11, RPSAP28, RPSAP31, S100A14, SACK1B, SACK1E, SCEL, SDR16C5,
SERPINB5, SERPINH1P1, SH3RF2, SHANK2, SLC25A5P5, SLCO1B3, SLCO1B7, SLITRK6, SNRPGP8, SOWAHB, SPTSSB, STARD10, TBCAP1, TM4SF19, TMED10P1, TMEM184A, TMEM45B, TMPRSS11E, TNNT1, TTC39A, TUBB4BP7, UBBP1, UBBP3, WNT7B, XDH

Down-regulated or lower (250):
A2M, ACKR1, ACSM5, ACVRL1, AD000671.6, ADGRL4, AGAP2, AKNA, AMPH, ANGPT2, AOAH, APOBEC3H, APOC4-APOC2, APOE, ARHGAP30, ARHGAP9, ARHGDIB, ARHGEF2, ARRB2, ATP6V1G2, B2M, BIN2, BLMH, BTG2, C16orf86,
C1orf162, C1orf54, C5orf58, CARD16, CASP1, CASS4, CCDC88B, CCDC88C, CCL3, CCL3L3, CCL4, CCL4L2, CCR1, CD200R1, CD300A, CD300C, CD300LB, CD300LF, CD33, CD4, CD40, CD53, CD74, CD84, CD86,
CD93, CEACAM21, CHST10, CIRBP, CLEC14A, CLEC1A, CMAHP, COLQ, CORO7, CSK, CTLA4, CTSZ, CXCR4, CYTIP, CYYR1, DAAM2, DIPK2B, DOK2, DPEP2, EGFLAM, ERMN, ERO1B, EVI2A, EVI2B, EVL,
FCER1G, FERMT3, FGD2, FGD5, FKBP5, FLT3, FOLR2, FPR3, FTH1P22, GAB3, GBGT1, GGA2, GIMAP1, GIMAP1-GIMAP5, GIMAP4, GIMAP6, GIMAP7, GIMAP8, GLIPR2, GMIP, GNG11, GNGT2, GPR171, GPR65, GRAP2,
GSPT2, GYPC, H2BW2, HAVCR2, HCLS1, HENMT1, HK3, HLA-B, HLA-C, HLA-DMA, HLA-DMB, HLA-DPA1, HLA-DPB1, HLA-DQB1, HLA-DRA, HLA-DRB1, HLA-E, HLX, HRH2, HS3ST3B1, ICOS, IFFO1, IFI30, IL10RA, IL2RG,
IL3RA, INSYN2B, IRAK3, ITGA4, JAK3, KCNAB2, KCTD12, KL, KLF1, KLHDC7B, LAIR1, LAPTM5, LCP1, LCP2, LILRA6, LILRB2, LILRB3, LILRB5, LIN7A, LL0XNC01-240C2.1, LSP1, LUC7L, LY86, LYZ, MAN2B1,
MEI1, MICB, MNDA, MPZ, MS4A14, MS4A4A, MSC, MTMR8, MYCT1, MYO9B, N4BP2L1, NAALADL1, NFAM1, NLRC4, NPL, OLFML1, P2RY13, PARVG, PCYOX1L, PDE6B, PECAM1, PIK3R6, PILRA, PLCG2, PLEKHA2,
PLEKHO2, PLVAP, PRAM1, PRMT6, PSME1, PTPRC, PZP, PZP2P, RAB39B, RAMP3, RASAL3, RASSF4, RASSF5, RGS1, RGS18, RNASE6, RNASEH2C, RP11-1094M14.8, RP11-368J21.3, RP11-693N9.2, RP5-1052I5.2, RPL12P16, RRN3P1, RRN3P2, RTN1,
RUNX3, SAFB, SAMHD1, SAMSN1, SELPLG, SERPINF1, SHE, SIGLEC5, SIGLEC7, SIGLEC9, SLA, SLAMF8, SLC15A3, SLC46A3, SLC9A9, SLCO2B1, SLFN11, SMAP2, SPI1, SRGN, STARD5, STK4, SUCNR1, SUGP2, TAP1,
TAPBP, TASL, TDRD10, THEMIS, TLR4, TMEM150B, TMEM176A, TMEM176B, TMEM273, TMSB15B, TMT1A, TNFRSF14, TRGC2, TRGV4, TRIM22, TRIM38, TRPV2, TSPYL2, TYK2, TYROBP, UBE2L6, ZEB1, ZNF385D, ZNF709, ZNF763

Gene set: Non-Oncogene Sirt3 Plays Lymphomagenesis GSE130751 1
Study: GSE130751
